# Cortex RNA M45 Module (Darkorange2) PMID26900923

Organism: Mus musculus
Source: Enrichr library HDSigDB Mouse 2021
Set type: gene signatures collected for Huntington's disease research
Resource: https://www.hdinhd.org/

Genes (87):
Abhd3, Adhfe1, Apln, Appl2, Aqp4, Arsg, Aspa, Asrgl1, Cat, Ccdc190, Ccp110, Chpt1, Chrdl1, Cldn10, Cldn11, Ddah1, Desi1, Ednrb, Efhd1, Elovl5, Emp2, Ephx2, Erbin, Fa2h, Fads1,
Fermt2, Fgfr2, Fgfrl1, Gab1, Gatm, Gja1, Gjc3, Gldc, Gli3, Gpm6b, Hapln1, Il33, Jam2, Kcnj10, Lap3, Lgi4, Litaf, Lix1, Luzp2, Mal, Mbp, Mcam, Megf10, Mfap3l, Mobp,
Myh6, Myo6, Pde8a, Pdlim2, Phkg1, Phlpp1, Pkd2l1, Pkp4, Pla2g7, Plp1, Plpp3, Pls1, Pmp22, Prex2, Prr18, Prxl2a, Ptn, Qdpr, Rapgef4, Rgs20, Rhog, Sfxn5, Slain1, Slc1a2, Slc1a3,
Slc39a12, Slc48a1, Slc4a4, Slco1c1, Smpdl3a, Tmem229a, Tmem63a, Tprkb, Tspan2, Ttpa, Unc5b, Wwtr1

Study: PMID:26900923
